Organism: Homo sapiens
Source: Harmonizome dataset LINCS L1000 CMAP CRISPR Knockout Consensus Signatures
Set type: gene perturbation
Association: gene-gene associations by differential expression of gene A following perturbation of gene B
Measurement: gene expression by L1000 assay

Increased expression (250):
LTF SFRP1 DIPK1A AZGP1 RPS4Y1 ASPN CFB LRIG1 CRIP1 INHBA SOX9 POSTN CEL APOD OXA1L G0S2 CCN2 MFAP5 LGR5 SFRP4 GRIA2 SERPINF1 STEAP1 AKR1C3 SRPX
COMP PIP VCAN CNN1 PDE4DIP FIS1 GABRP SORBS2 AKAP12 ZMIZ1 GAS1 CCNB1IP1 KLF9 TJP2 EPCAM KDM5D KRT7 TCN1 GREM1 EEF1D ALDH1A1 ALDH3A1 FXR1 GPI CTSK
ANXA3 SCGB2A1 PDLIM4 HAT1 FKBP11 UGT2B28 NRCAM TSPYL5 RORA SH3BP4 SCGB1D2 GMDS PRAME TRIP6 MAP4K4 SNHG32 ISLR PCNA MMP11 PPFIBP2 CFH CYP1B1 AKAP1 COL10A1 LCN2
ZMAT3 MLPH PEPD DACT1 SPOCK1 TPPP3 ADAMTS1 PYCARD RRAGD NCALD SORD DEPTOR ASRGL1 NID2 ECM2 NIBAN1 NME4 CHN2 IGF1 SAT1 TNFAIP2 CYB561 ACKR3 LAMC2 KRT23
ITGA6 LGALS1 GPRC5B H2BC12 LGALS3BP COL16A1 CCNG1 RELB LY75 NOX4 CILP RGS10 MYRF KLF4 DCN PDGFRL TBC1D31 MAGED1 ALDH1A3 UTP14A F5 IL6 FBN1 KLHL24 CXCL1
SLC39A14 MANSC1 ITGB4 CYTIP HMGA1 CXCL5 HCP5 MLF1 MSRB2 AKR1C2 GOLGA8A ISG20 COX7A1 SLC44A4 HMGCS2 BIN1 NANS RGS4 MAN1C1 GPX2 KYNU SMTN CAPN3 EIF1AY GARRE1
MUC5AC AGT TPM2 VTCN1 RARRES1 AGTR1 ARMCX1 PSPC1 FOXN3 MPHOSPH8 LETMD1 GAS6 FHIT CUEDC1 MDK THBS2 RNH1 LEPR ATIC POLR1D PLEKHB1 TGFBI PHYH PIK3R1 GCH1
VWA8 PWP1 RCAN1 BCL2A1 SLC43A1 CHIC2 CEBPG WFDC2 CYBA SAV1 MIPEP SCD5 GALNT3 EMX2 MAD1L1 TLK2 FAM171A1 AEBP1 COL11A1 HAND2-AS1 SMARCA2 EYA2 TGFB1I1 TIMM9 C2CD5
DDX10 PTBP3 SNAI2 NT5E RCBTB1 TACSTD2 ZKSCAN1 AOX1 PCOLCE ACTA2 MORC4 STK38L PPIF FXYD5 C1QTNF3 LMCD1 GPX7 GATA3 HNMT TBC1D1 COL3A1 BAG2 C1S HOMER2 LAMB2
TFF3 NME3 CLDN3 ADIPOQ IRS2 INPP4B PLBD1 SOD2 GATM RELN GALNT12 ATP6V0E2 MACROD1 ANXA6 FBLN5 TMEM204 STXBP6 CYP4F3 MYL6B DRC9 NDUFA10 KRT14 PPIC SERPINA3 RSL1D1

Decreased expression (250):
HOPX, BLTP2, LPCAT1, HSPB8, PLEKHM1, BAG3, PAPSS2, XIC, NPTX2, ADGRG6, NETO2, DHRS2, RNF167, SELENOP, ARHGDIB, SIRT3, SLC30A1, SPINK2, ID1, AKR7A2, SFTPC, SLC38A1, CLEC2B, ID3, TFPI,
ARNT2, CLCA4, SMC1A, ZNF395, KRT13, NDNF, CEACAM7, ITGA3, CITED2, ARG2, MATN2, PRKD3, AMIGO2, SERPING1, TUBB2B, PPP2R5E, ADIRF, EZR, CNIH4, TSPAN13, HS2ST1, TMEM45A, NR2F1, RNF11, P3H2,
HMGB3, RAB11FIP1, GUCY2C, SFTPD, TYROBP, CXCL14, SCGB1A1, TFPI2, MSMO1, SPINK5, PTPRE, C7, COL2A1, ZG16, OBSL1, SRD5A1, PFKFB3, HSPA13, MALL, WDR26, VAMP8, WT1, SPRED2, ABCA3, AIM2,
GBP2, CIT, TOX, TTC39A, OLR1, COL4A3, VAMP5, DENND1B, SPRR3, SFTPA2, TIMM17B, DHRS11, SLC34A2, STK17A, MBNL2, CLCA1, TNS3, DACH1, EIF1AX, FCN3, AQP3, TCF21, LYPD1, PPBP, BCAP31,
KIAA0232, S100A8, RNF128, BEX1, BST2, UBE2L6, TMED5, AQP1, SLC6A3, BRD4, CRABP2, MEF2C, SCEL, PTPN13, TMEM100, DHRS9, SEL1L3, ADAM28, ADORA2B, SFTPB, LRRC17, SLC2A5, MMP2, CALR, SLC26A3,
EIF5, CD320, DLK1, CDH2, C1QB, ATP8B1, ERLIN2, CXCL13, GNPTAB, SPINK4, NKX2-1, TMEM41B, SLC3A1, FCGBP, LEPROTL1, FLRT3, DIRAS3, MAP3K5, UGT2B17, TENT4A, FGFR3, MS4A12, HAMP, RRAS2, CPE,
GJA1, CREB3L2, CX3CR1, TTC19, SLC75A1, HGF, PLK1, FOXF2, SLC6A8, CLCN3, FGG, SRGN, SHB, ST13, LTBP1, SLC7A5, IRAK1, TSPAN5, MIR22HG, CRYBG1, SLC39A8, MUC2, CSF1R, BPIFA1, CYB5A,
GLO1, NDRG1, PEG3, AHNAK2, CTBP1, FAM222B, BEX3, KDM6A, IMPA2, CA2, GGCX, CST6, ENDOU, SST, PHLDA1, TMEM164, NBPF10, FOXF1, GOT1, RANBP9, SUPT6H, AIF1, FUT1, XPO7, PSMD11,
HMGCS1, GLIPR1, MB, FABP7, NAT2, KLHDC8A, ADAM17, FGFBP1, KRT1, CALCA, INAVA, DNASE1L3, MCL1, PCCA, TAL1, PNMA2, MAN2A1, RND3, RHOBTB2, KCTD9, AHCYL2, HAL, PPP1R3C, SNX10, CYP4B1,
SUB1, GCG, TAOK1, PLEKHB2, FBXW12, EPB42, ANGPT1, ABCD3, MYOF, SCAF4, EDNRB, STX3, MMP16, OPN3, NGFR, KIF1A, EDEM1, ANKMY2, PKN2, ERG, SNX3, RASL12, SNCG, ABCC3, AHR

Set: FGFBP2
fibroblast growth factor binding protein 2. This gene encodes a member of the fibroblast growth factor binding protein family. The encoded protein is a serum protein that is selectively secreted by cytotoxic lymphocytes and may be involved in cytotoxic lymphocyte-mediated immunity. An increase in the amount of gene product may be associated with atopic asthma and mild extrinsic asthma.[provided by RefSeq Staff, Oct 2008] (NCBI Entrez Gene Database, 83888)
Link: https://ncbi.nlm.nih.gov/gene/83888
